Set: CPC013 PC3 24H-BRD-K66254772-10.0
Species: Homo sapiens
Database: Enrichr library LINCS L1000 Chem Pert
Set type: genes differentially expressed after treatment with a drug or compound
Resource: https://clue.io/

Up-regulated or higher (57):
- ABI2 (abl interactor 2)
- ACAN (aggrecan)
- ADH5 (alcohol dehydrogenase 5 (class III), chi polypeptide)
- AKAP8L (A-kinase anchoring protein 8 like)
- AKAP9 (A-kinase anchoring protein 9)
- APEH (acylaminoacyl-peptide hydrolase)
- APOE (apolipoprotein E)
- APPBP2 (amyloid beta precursor protein binding protein 2)
- ATAD2 (ATPase family AAA domain containing 2)
- ATP5F1D (ATP synthase F1 subunit delta)
- BAP1 (BRCA1 associated deubiquitinase 1)
- C11orf71 (chromosome 11 open reading frame 71)
- CALD1 (caldesmon 1)
- CAPRIN1 (cell cycle associated protein 1)
- CASP1 (caspase 1)
- CD44 (CD44 molecule (IN blood group))
- CDKN1C (cyclin dependent kinase inhibitor 1C)
- CHMP6 (charged multivesicular body protein 6)
- CLN3 (CLN3 lysosomal/endosomal transmembrane protein, battenin)
- CNMD (chondromodulin)
- CRKL (CRK like proto-oncogene, adaptor protein)
- CTBP1 (C-terminal binding protein 1)
- DKFZP434A062 (uncharacterized LOC26102)
- DSG2 (desmoglein 2)
- EDEM3 (ER degradation enhancing alpha-mannosidase like protein 3)
- EED (embryonic ectoderm development)
- ESR1 (estrogen receptor 1)
- FOSL2 (FOS like 2, AP-1 transcription factor subunit)
- FOXC2 (forkhead box C2)
- GPR107 (G protein-coupled receptor 107)
- GYG2 (glycogenin 2)
- HIGD1B (HIG1 hypoxia inducible domain family member 1B)
- HIGD2A (HIG1 hypoxia inducible domain family member 2A)
- HLTF (helicase like transcription factor)
- HNF4G (hepatocyte nuclear factor 4 gamma)
- HSPH1 (heat shock protein family H (Hsp110) member 1)
- IGFBP1 (insulin like growth factor binding protein 1)
- IGHM (immunoglobulin heavy constant mu)
- LOXL3 (lysyl oxidase like 3)
- MAP3K7 (mitogen-activated protein kinase kinase kinase 7)
- MELK (maternal embryonic leucine zipper kinase)
- MPIG6B (megakaryocyte and platelet inhibitory receptor G6b)
- NPR2 (natriuretic peptide receptor 2)
- NREP (neuronal regeneration related protein)
- NUCB1 (nucleobindin 1)
- OR10H2 (olfactory receptor family 10 subfamily H member 2)
- PHGDH (phosphoglycerate dehydrogenase)
- PKP3 (plakophilin 3)
- PRCP (prolylcarboxypeptidase)
- PTK2B (protein tyrosine kinase 2 beta)
- REG1CP (regenerating family member 1 gamma, pseudogene)
- SMC1A (structural maintenance of chromosomes 1A)
- SPACA9 (sperm acrosome associated 9)
- TLCD3A (TLC domain containing 3A)
- UBQLN2 (ubiquilin 2)
- VWA7 (von Willebrand factor A domain containing 7)
- ZNF586 (zinc finger protein 586)

Down-regulated or lower (39):
ACSBG1, AKT3, AKTIP, ALDH7A1, APOC4, ARHGAP25, ARHGDIB, ARID4B, ASB4, ASF1B, ATP6V1D, AURKA, BCKDHB, BHLHE40, CALM3, CEP97, CHIC2, CHL1, CMKLR1, CNOT7, COL19A1, COPB2, CROCCP3, CTSE, DUSP3,
DYRK2, EPHA3, EPRS1, GFPT1, HK1, IGFALS, INF2, ING1, KIAA0753, NRAS, OXCT1, OXSM, SATB1, TSPAN3
